Organism: Homo sapiens
Source: Enrichr library LINCS L1000 Chem Pert
Set type: genes differentially expressed after treatment with a drug or compound
Resource: https://clue.io/

Up-regulated or higher (6):
ADH5 GDI2 ACO2 CIB2 ARRB2 MNAT1

Down-regulated or lower (15):
ABCC5, ALG6, CCND2, CHAC1, COL4A3, COMMD8, COPZ1, GYG2, HMBS, INTS9, PGAM1, PPP2R5D, PRPF18, TAPBPL, ZNF821

Gene list: CPC013 HT29 6H-BRD-K74931283-10.0
